Organism: Homo sapiens
Source: Harmonizome dataset CMAP Signatures of Differentially Expressed Genes for Small Molecules
Set type: small molecule perturbation
Association: gene-small molecule associations by differential expression of gene following small molecule perturbation
Measurement: gene expression by microarray

Increased expression (99):
ACKR5 ADAM28 AGPAT2 AKR1C2 ALDH3B1 ANKRD6 APOM ARNT BTBD18 C3 CBS CDK18 CEBPA CHRNB1 CLTB COL7A1 COMT CTIF CUL7 DDX51 DGCR8 DKFZP434C153 DNAJB12 DPF1 DTNA
EML3 ERN2 ESR1 ETS1 FAM89B FCMR FHL3 FKBP10 FRMD1 FSCN3 FUBP1 GALNT14 GPR161 GRIK5 GSK3A H2AC16 HUWE1 IL11 IL2RB INPP5J INTS1 IQSEC2 JUND KCNMB1 KLHL25
KPLCE LGALS8 LIME1 LOC100294391 LOC157562 LRCH4 LTB4R MACF1 MMP14 MNMIP1 NPAS2 NPRL2 NPRL3 NUDT18 P2RY4 PAOX PASK PBX1 PCNX2 PER1 PFKFB4 PHLDB1 POLM PPIL2 RARA
RGS4 SEC14L4 SEMA6D SERPINA1 SFI1 SLC12A5 SLC66A3 SMPD2 SMYD2 SUPT6H TLN2 TLR1 TMBIM1 TNFRSF25 TNPO2 TREX1 TRIM3 TUBA3C USB1 VPS13A WIPI2 ZFP64 ZNF639 ZNF75D

Decreased expression (99):
- ACSL5 (acyl-CoA synthetase long chain family member 5)
- ACTC1 (actin alpha cardiac muscle 1)
- ALG12 (ALG12 alpha-1,6-mannosyltransferase)
- ANKRD1 (ankyrin repeat domain 1)
- ARHGEF38 (Rho guanine nucleotide exchange factor 38)
- ATAT1 (alpha tubulin acetyltransferase 1)
- BTF3P12 (basic transcription factor 3 pseudogene 12)
- C1orf54 (chromosome 1 open reading frame 54)
- CACNA2D1 (calcium voltage-gated channel auxiliary subunit alpha2delta 1)
- CCDC177 (coiled-coil domain containing 177)
- CD53 (CD53 molecule)
- CDK6 (cyclin dependent kinase 6)
- CHRDL1 (chordin like 1)
- CLCN5 (Cl-/H+ antiporter 5)
- CNGB3 (cyclic nucleotide gated channel subunit beta 3)
- CRISPLD2 (cysteine rich secretory protein LCCL domain containing 2)
- CRMP1 (collapsin response mediator protein 1)
- CSF1R (colony stimulating factor 1 receptor)
- CXCL3 (C-X-C motif chemokine ligand 3)
- DBF4B (DBF4B-CDC7 kinase regulatory subunit)
- DDX6 (DEAD-box helicase 6)
- EDIL3 (EGF like and discoidin domains 3)
- EGF (epidermal growth factor)
- EIF2S3 (eukaryotic translation initiation factor 2 subunit gamma)
- ENTPD5 (ectonucleoside triphosphate diphosphohydrolase 5)
- ENTPD7 (ectonucleoside triphosphate diphosphohydrolase 7)
- EPHA7 (EPH receptor A7)
- EXOC6B (exocyst complex component 6B)
- FKBP5 (FKBP prolyl isomerase 5)
- GATC (glutamyl-tRNA amidotransferase subunit C)
- GID4 (GID complex subunit 4 homolog)
- GNG3 (G protein subunit gamma 3)
- GSTCD (glutathione S-transferase C-terminal domain containing)
- GTF2A1 (general transcription factor IIA subunit 1)
- H1-3 (H1.3 linker histone, cluster member)
- H1-4 (H1.4 linker histone, cluster member)
- H2AC14 (H2A clustered histone 14)
- H2BC14 (H2B clustered histone 14)
- H4C3 (H4 clustered histone 3)
- H4C4 (H4 clustered histone 4)
- HERC3 (HECT and RLD domain containing E3 ubiquitin protein ligase 3)
- HOXC10 (homeobox C10)
- HOXC11 (homeobox C11)
- HROB (homologous recombination factor with OB-fold)
- IFI6 (interferon alpha inducible protein 6)
- IL1RAPL2 (interleukin 1 receptor accessory protein like 2)
- IL24 (interleukin 24)
- KIRREL1 (kirre like nephrin family adhesion molecule 1)
- LDAF1 (lipid droplet assembly factor 1)
- LOC100286895 (cell division cycle 27 homolog pseudogene)
- LOC202181
- LRP2 (LDL receptor related protein 2)
- MAGEH1 (MAGE family member H1)
- MAL (mal, T cell differentiation protein (MAL blood group))
- MIS18BP1 (MIS18 binding protein 1)
- MTA2 (metastasis associated 1 family member 2)
- NCS1 (neuronal calcium sensor 1)
- NFAT5 (nuclear factor of activated T cells 5)
- NPFFR1 (neuropeptide FF receptor 1)
- OR7E47P (olfactory receptor family 7 subfamily E member 47 pseudogene)
- OSBP2 (oxysterol binding protein 2)
- OSGIN1 (oxidative stress induced growth inhibitor 1)
- P2RY6 (pyrimidinergic receptor P2Y6)
- PDE8B (phosphodiesterase 8B)
- PDP1 (pyruvate dehydrogenase phosphatase catalytic subunit 1)
- PIK3R2 (phosphoinositide-3-kinase regulatory subunit 2)
- PLA2G1B (phospholipase A2 group IB)
- PLPPR1 (phospholipid phosphatase related 1)
- PRKAB2 (protein kinase AMP-activated non-catalytic subunit beta 2)
- PRR14L (proline rich 14 like)
- PTPRS (protein tyrosine phosphatase receptor type S)
- RASSF8 (Ras association domain family member 8)
- RCAN3 (regulator of calcineurin 3)
- RFX7 (regulatory factor X7)
- S1PR1 (sphingosine-1-phosphate receptor 1)
- SLC5A2 (solute carrier family 5 member 2)
- SLC6A20 (solute carrier family 6 member 20)
- SLC9A7 (solute carrier family 9 member A7)
- SLN (sarcolipin)
- SMAD5 (SMAD family member 5)
- SMG1 (SMG1 nonsense mediated mRNA decay associated PI3K related kinase)
- SPACA9 (sperm acrosome associated 9)
- SSBP3 (single stranded DNA binding protein 3)
- SULT1B1 (sulfotransferase family 1B member 1)
- SUV39H2 (SUV39H2 histone lysine methyltransferase)
- SYNE3 (spectrin repeat containing nuclear envelope family member 3)
- TANC2 (tetratricopeptide repeat, ankyrin repeat and coiled-coil containing 2)
- TAOK1 (TAO kinase 1)
- TBXAS1 (thromboxane A synthase 1)
- TEAD1 (TEA domain transcription factor 1)
- TMEM209 (transmembrane protein 209)
- TUBB2B (tubulin beta 2B class IIb)
- USP36 (ubiquitin specific peptidase 36)
- VASH1 (vasohibin 1)
- XYLT2 (xylosyltransferase 2)
- ZBTB38 (zinc finger and BTB domain containing 38)
- ZNF124 (zinc finger protein 124)
- ZNF669 (zinc finger protein 669)
- ZNF749 (zinc finger protein 749)

Set: sulfadimidine-4322
